Set: CPC005 MCF7 6H-fluorometholone-10.0
Species: Homo sapiens
Database: Enrichr library LINCS L1000 Chem Pert
Set type: genes differentially expressed after treatment with a drug or compound
Resource: https://clue.io/

Up-regulated or higher (5):
- RASGRF1 (Ras protein specific guanine nucleotide releasing factor 1)
- POLD4 (DNA polymerase delta 4, accessory subunit)
- COPZ1 (coat protein complex I subunit zeta 1)
- ESR1 (estrogen receptor 1)
- CD40 (CD40 molecule)

Down-regulated or lower (10):
APMAP, CAP2, CCKBR, CD44, DKFZP434A062, HLA-DRA, PVALB, PVR, TMEM230, UCP3
